Organism: Homo sapiens
Source: Enrichr library RummaGEO DrugPerturbations 2025
Set type: genes differentially expressed after treatment with a drug or compound
Resource: https://rummageo.com/

Up-regulated or higher (1101):
EXO1, RPN2, EIF1AY, PCYOX1L, PRR11, PAQR4, SGO1, TEX30, EZH2, TNFRSF10D, BCL2L10, MCFD2, MCM6, PRPF38B, SLC25A4, NHSL3, HSPA4L, SLC7A7, MPST, CHAF1A, PSTPIP1, FLNB, CCRL2, U2AF1, PM20D2,
TGFBR3L, LAMC1, DNASE1L3, SLC7A5, BRAT1, PLEKHA7, PCBP4, ARSK, SPACA9, IGF1R, MED13L, AK4, GMPPA, RAB33B, KIF22, KIF11, LOC102724560, GINS2, CPNE2, NUP155, MEPCE, CKAP5, FRMD4B, TXNDC16, TOPBP1,
C5, REC8, SH3PXD2B, ANKRD13A, PPP1R13L, POLA2, MYBL1, ROCK2, SCAI, PTPDC1, FANCI, RORA, CDKN2C, MSH2, NUP107, PGM3, SLC25A15, PXDN, COL4A4, TNRC6C, RAD54L, ADI1, ATAD5, PPP2R3B, UBE2T,
NCAPH2, IGSF8, P4HB, NRSN2, HERC1, NCAPH, APOLD1, BANK1, APLP2, LRP11, FBXO47, TSTD1, FOXM1, TK1, DUT, MRC2, JAM2, CHPT1, ENKD1, YWHAH, MAD2L1, RUMY2, LRTM2, PARP2, LDHC,
OSBP2, SIX4, NIBAN2, TECR, MRPS24, PFN4, DYNC2I2, RAB23, CCDC85C, MCM3, MAD2L2, LMAN2, ALOX5AP, H2AX, POLD3, RNF157, ABL1, CDKN3, HIP1R, LPP, KIF18A, CCNE2, TIAM2, ICAM5, DNAJC1,
PHF19, SLC23A1, GARNL3, NOD1, MYO19, DNAJC3, KIF18B, OIP5, CPAP, USP9Y, PSMC3IP, GNLY, SAPCD2, MCM10, KIF14, FAM167A, MZB1, GNA11, RHOBTB3, NUP85, ASF1B, ZNF395, SFTPA2, ECE1, CD320,
ANKLE1, PIGV, ABHD14B, FBXL6, SLC20A1, TCF19, FDPS, KIF23, VSIG2, MROH8, HMX3, KDELR3, KIFC1, GALE, TFPI2, MAST2, DERL3, RERE, ETS2, SLC39A4, ANKRD13B, BLTP3A, CENPQ, ICAM2, UXT,
ZBTB26, STRADB, RNF130, ABCA1, NETO1, GPT2, HEY1, PRKCE, THRA, NUCB2, SMOX, RECK, IRAK3, ENTR1, ARHGAP33, KLHL23, GRAMD1C, SCML2, C1orf21, DIAPH3, CAV1, GRAMD4, OTULINL, ITGAX, ZCCHC14,
TMEM65, PKMYT1, TOR4A, LRRTM4, MSH5, ZDHHC4, SNRPA1, BUB1B, AP1S1, NPIPA5, RIN2, HROB, KAZALD1, PUSL1, CCNB2, FAM8A1, VWA1, FBXO34, MID1IP1, RAD51AP1, ZFAND2A, KIF24, DPM3, SETD7, NCAPG,
ZWINT, ZNF483, SLC16A6, CDCA5, ABCA2, KIAA1958, PPIF, UGT8, NHERF1, LZTFL1, CKLF, DUSP9, GDPD5, TMPRSS3, DIPK2A, PITPNM1, CORO2A, IPO9, MMP15, MCM8, SELL, GNA12, KDM5D, GPR157, DTX1,
RFC4, FAM227A, CDCA4, CXADR, LTB, SPTBN2, MICAL3, CYB561, CABP1, PLK4, SORBS2, TMEM214, NCAPD3, GVQW3, PSTPIP2, PHGDH, KIF15, CELSR1, ANLN, BCHE, ZNF367, JSRP1, PROC, RAD51, ASS1,
TMSB4Y, MND1, EMC1, TMEM201, ARL4C, DTYMK, FZD2, CDK1, CTSV, SPAG5, TMOD1, TMEM245, HID1, ABCG1, ZNF532, REXO5, GZMK, FCGR2A, SERPINB6, FBXO43, ITGB3BP, MAPK12, CEP85, IL13RA1, SLC39A7,
PTPN3, DOCK6, ACSL3, HMGXB4, NR5A2, BUB1B-PAK6, TBXT, SURF4, HDGFL3, PALLD, RFWD3, LONP1, CD101, BICD2, ACKR3, KCNC3, ECHDC3, FAM114A1, EXOSC8, IQCE, USP20, CCL5, PDCD1, SSTR3, CDC45,
RHBDD3, PXK, HSPA13, SAMSN1, BAIAP2, TSPAN14, SIAE, SLBP, SPC24, OCLN, C12orf76, PSAT1, GINS4, PDIA4, CDCA3, HCN3, AKAP17A, INPP5F, EDEM3, TFRC, WDR5, DPP4, PRKD3, FZD9, SIGLEC10,
CDKL5, AKAP1, BCAS1, AMMECR1, TRAIP, TICRR, GTF3C5, CAMK1D, HDAC4, GDA, SH3D19, RASGRP2, FNDC10, SH3GLB2, ITPR3, CNGA1, TMEM143, FCGR2B, SPIN4, PECAM1, ADGRG3, TGFBR1, PIK3R6, AARS1, DNMT3B,
ACSF2, CBX2, RAB3B, PTAFR, PYROXD2, ZNF107, ZNF391, BIRC5, CENPA, PNMA8B, SCAMP5, WIPI2, TNNI2, HJURP, KCTD19, SNX22, CHST2, TNS4, ITM2A, CXCL11, FKBP11, STMN1, KLHL8, TRIM4, ZNF850,
CHAMP1, BRIP1, TFDP1, CIP2A, STOM, STS, POMT1, SLC25A10, CKS1B, KCTD12, TUFT1, TGFBR3, RRAGD, IZUMO4, ARRDC4, NDC80, SEC61B, HSPA5, RRM2, STARD13, FAM110A, CERCAM, TTK, NACC2, ETV5,
TCN2, NOC2L, PEG10, SLC31A1, NDST1, IL5RA, MXD3, TIMD4, LARGE1, CR1L, NRARP, CASP8, SMCO4, TOP2A, ELOVL7, ESPL1, SEMA4D, WDR62, DOLPP1, PIGR, CASP8AP2, TIMELESS, CD24, GPAA1, KIF13A,
COLGALT1, PYGL, CD27, MYO1D, PCLAF, DHDDS, P2RY1, STARD3NL, CLSTN1, RFC2, NEK2, GSDME, MCM4, PRKAR1B, PDE3B, SEL1L3, SPDYE16, DMXL2, C18orf54, TRIB2, DCLRE1B, CCDC74A, TANC1, CDCA7, SLC14A2,
NUSAP1, NAT14, B3GNT7, ATP2B4, LRRC8C, DCK, SLC7A1, LGALSL, TYRO3, HORMAD2, ZFY, PHACTR1, CNNM4, FOXK2, MELTF, ZMYND19, ADCY8, APLP1, WDHD1, CGREF1, TMEM200A, ATAD2, GAS7, GRPEL2, PRX,
PKN3, ARHGAP19, LYPD6B, FOSL2, VAV3, AIF1, PRADC1, STIL, SMC1A, SIAH1, IGF2BP2, ALPK2, PRR5, LMBR1, OCSTAMP, EPAS1, MLEC, MYBL2, CELSR3, XRCC3, DHCR7, BCL2L12, LRRC32, ZNRF3, KIF4A,
NAPSA, ERI2, THOC3, CLIC4, TOX2, MGAT4A, IL40, TBC1D14, DAPK2, PCDHA6, HMOX1, E2F1, DSTYK, AHI1, HOXB9, STOX1, ISYNA1, KREMEN2, GEN1, GPR160, PRPF4, SNRNP25, E2F8, ATP5IF1, CKS2,
MOV10, SQLE, RCCD1, RUMY3, GUSB, TEDC2, COA1, MYO7B, SLC16A9, CHML, KYAT1, MGAT5, SERTAD2, C21orf58, CDC25C, DNMT1, HAUS5, FERMT2, MLXIP, CABLES2, ERN1, HAS3, PDE4A, HS6ST1, ANKH,
MEF2B, NFATC1, GPR183, ORC6, CYTH3, TXNRD1, PALD1, GNE, YPEL2, MANF, CMTM4, KHSRP, DBNDD1, EYA1, RPP25, CDC25A, LILRA1, TTC13, ARHGAP6, FKBP5, ADGRL1, TMED9, BAZ1B, SFXN5, CAMK4,
PHLPP1, DBN1, CHST10, SMPD4, SASS6, IMPA2, MTCH1, NANOS1, KREMEN1, SLC33A1, TXNIP, CDCA2, ERAL1, CYB5R5, USP37, NINJ1, FZR1, TSPAN4, CENPN, SLC2A5, RFC3, PEAK1, LRRC59, TBL2, FIGNL1,
DTL, FANCA, FMNL2, TREML2, CLSPN, NDOR1, RASA4, TUBB4A, CHEK1, NRCAM, LILRA2, CREG1, ZNF138, AMZ1, AMOT, DACT3, TMEM154, RMND5A, SACK1H, PDIA5, CR1, HELLS, TAGAP, FOXRED2, KIF2C,
JAM3, NT5DC2, FANCC, HPS3, GPD1L, SMIM10, RAVER2, HASPIN, HTRA1, RAB31, SEPTIN3, B4GALNT1, SIRT2, PAQR8, PLP2, FIRRM, STMN3, POLD2, TTLL12, GAA, MCOLN3, LRRC8A, SKA1, RNASEH2A, QTGAL,
POLK, ZNF273, RRM1, CCHCR1, ARHGAP35, TBC1D16, NFIL3, NCR3, TMEM38A, SLC43A1, AURKB, PHF13, ID2, SKI, FANCM, TFEC, TACC3, PCYOX1, SHCBP1, CCNA2, ALDH6A1, CD300C, LNPK, CD99, SLC45A3,
USP13, ANKRD28, FANCG, ATP6V1G2, FANCD2, MYCL, METTL22, LONRF2, FAM81A, PCDHA4, FNDC3B, SLC3A2, GPX7, RNF125, WEE1, DONSON, BLM, NSUN5, SDC1, TNFRSF9, MSANTD3-TMEFF1, TIPIN, CENPU, FAM161A, KLF3,
TRIOBP, ANKS6, C8orf33, PDK2, ARHGAP24, ABCB9, LGMN, NSMF, CHD7, CCNE1, GMNN, EVL, FGFRL1, CENPK, RUBCNL, USP48, PREB, RCOR1, SNX30, LRP5, SLC19A1, MICB, DNMBP, KNSTRN, CDCA8,
ANK2, JAK1, ERAP2, FLT1, SLCO4A1, PLAG1, STRBP, KDELR2, EPB41, TONSL, DLGAP5, APBB1, LAMA5, CDC6, MYORG, EPB41L5, RDH5, THOP1, CBFA2T3, TRMT2A, FCGR3B, STAC3, MCMBP, RNF26, BRI3BP,
CENPO, CENPL, CD151, P2RX5, EPHX1, TAF4B, GSTCD, DGKH, XYLT1, CAMSAP1, OAF, GARS1, ALG2, MAPK13, CORO6, NCS1, SLC27A3, HPCAL1, PLXND1, RC3H2, PRXL2A, PON2, DSN1, FBLN5, GAPVD1,
COCH, RAB3A, TUBGCP3, IDH2, LCOR, NSD2, RFC5, PLAAT4, CDT1, CHRNA6, SEC14L1, CREM, MMAB, CUX1, TMEM116, SLC1A5, ERRFI1, RLF, PIK3AP1, NCF4, DDR1, CDH17, NLGN2, LRR1, ARL6IP1,
PFN2, NCAPD2, PSMG3, ZNF469, GIT1, PLCXD1, MTX1, STT3A, DLGAP3, FEN1, ADD3, LRG1, EMB, NEIL3, MEI1, ERCC6L, ARHGEF4, MEX3A, E2F2, PBK, MASTL, ANAPC2, PARP3, MMRN1, PEX6,
OSER1, WDR90, NCAPG2, FAM171A1, SLC25A37, CRAT, CENPP, JARID2, ID3, TMEM170B, MDH2, ZGRF1, AGBL5, INTS1, POU4F1, VDAC2, MS4A7, HIP1, BCL2L14, ZNF165, PTPRF, FAM111A, HOMER1, KATNAL1, PDE8A,
LIN54, HTR6, BMP8B, POGLUT3, INCENP, ADRB1, ZBTB8A, COL1A1, ARID3C, WHRN, PALM2AKAP2, APOBEC3B, FCRL6, RPL35, LRFN4, NR4A1, MANEAL, ITPRIPL1, IFNGR2, CREB5, NEMP1, EEIG2, DNAJB11, EXOSC2, TROAP,
EEIG1, TUBB4B, EGFL7, CHI3L2, DEPDC1B, THAP9, GPM6A, ADAM9, SIRPA, TLR4, UIMC1, GPR107, POPDC1, KANK2, SUN1, ZCCHC24, PRC1, KLHL21, RUNDC3B, DNA2, ATP8B2, TP53INP2, SYDE2, RAD54B, MEX3D,
BRPF3, ZMYND10, USP1, MTSS1, CENPM, SHROOM1, TMEM54, CD83, CTNNAL1, HMGB2, CCDC187, GTF2IRD1, RBPMS2, OSCAR, GLG1, VANGL1, CKAP2L, HOMER2, CRELD2, ARHGEF39, CD109, PPM1L, NHSL1, SAC3D1, GCNT2,
EIF4EBP1, INF2, FBXO10, TPRN, MAP4K4, TTC28, SBSN, KNTC1, PLPPR2, PTPRC, PYCR1, CEP295, LPIN1, CNTRL, WDR76, CREB3L2, CFAP20DC, HILPDA, LIN9, CELSR2, MKI67, CAND2, CR2, SKA3, POGLUT2,
ARK2N, IFT22, BCL6, ESCO2, NANS, CHAF1B, C2orf81, GTSE1, MARCKSL1, C1orf35, POLE4, SH3RF3, SLC26A6, SCD, SATB1, MYLIP, EPN1, CD55, DDIAS, OLFML2A, TCTN2, DDIT3, MCM5, CDC7, ZNF85,
ARHGEF17, ASNS, DMKN, SHMT2, PARP6, TMEM97, HTR3A, ZNF358, IL16, HMGA1, RNASE6, PXMP2, POLD1, FCRLB, GGCT, BRCA1, ERP44, JHY, ACACB, IL10, PRKCA, IKZF1, MMS19, ITPRIP, TWSG1,
RMI2, RBM15, HSPB6, TESMIN, DPM2, CDCA7L, EME1, NRIP1, CASTOR2, TCF7L1, GRK1, CAMK2N2, STX3, MYO1F, CDIP1, EPB41L4B, FKBP10, MPHOSPH9, UHRF1, LDLRAD3, CRACR2B, CCNF, GJD3, ZNF646, XRCC2,
SCRT1, CLBA1, PPP1R26, TUBG1, GPR18, LIMK2, RTL6, ERO1B, OTOGL, HLA-DRB3, BHLHA15, RECQL4, NRM, DSCC1, SPON2, DPCD, DHX32, EHMT1, GLUL, POLE, MEGF8, NTMT1, RPA3, RPS4Y1, RHNO1,
RMI1, CDC25B, IQGAP3, PTK2, NUF2, PLOD1, DOCK4, TPX2, STAT4, CYP2R1, CDK2, MCM7, LDLR, POC1A, GINS1, ARL16, GRAP2, SMC4, STXBP1, RIN1, DYRK3, PRKAR2B, SFMBT1, PRNP, PRIM1,
SLC35G1

Down-regulated or lower (1662):
A4GALT, AASDHPPT, ABCA12, ABCA4, ABCA5, ABCC1, ABCC9, ABCF2, ABI3, ABR, ABRACL, ACAA1, ACADM, ACADS, ACAP1, ACAP2, ACER2, ACOX1, ACOXL, ACSS3, ACTA2, ACTN1, ADA, ADAM2, ADAM22,
ADAM8, ADAMTS20, ADD1, ADGRA3, ADGRD1, ADGRE1, ADGRE5, ADGRG5, ADGRG6, ADGRL2, AEBP2, AFAP1, AFAP1L2, AFDN, AFF2, AFTPH, AGMO, AGPAT3, AGPAT4, AHNAK, AHRR, AIM2, AJAP1, AKAP11, AKAP13,
AKAP6, AKR1C1, AKR1C2, AKR1C3, ALDH1L1, ALDH2, ALDH9A1, ALG9, ALOX5, AMIGO1, AMMECR1L, AMPD2, AMPD3, AMY2B, ANK1, ANK3, ANKFY1, ANKIB1, ANKRD13C, ANKRD33B, ANKRD44, ANKRD52, ANO10, ANO3, ANO5,
ANOS1, ANTXR2, ANXA1, ANXA11, ANXA4, ANXA6, ANXA7, AOC1, AP2B1, APBB2, APOBEC3H, APP, ARB2A, AREG, AREL1, ARF3, ARFGEF1, ARFGEF2, ARHGAP10, ARHGAP20, ARHGAP23, ARHGAP26, ARHGAP31, ARHGAP32, ARHGAP45,
ARHGAP9, ARHGDIA, ARHGEF11, ARHGEF12, ARHGEF3, ARHGEF6, ARID1B, ARL17B, ARMC8, ARMCX5, ARRB1, ASB8, ASCC3, ASF1A, ASPH, ATAD2B, ATE1, ATF7IP, ATL3, ATMIN, ATOSA, ATOX1, ATP13A1, ATP1B1, ATP2A3,
ATP5MC2, ATP6V0E1, ATP8A1, ATP9A, ATRX, ATXN3, AURKAIP1, AXL, B2M, BABAM2, BACC1, BACE2, BACH2, BARX2, BAZ1A, BBOX1, BCAS3, BCL11B, BCL2, BCL2L1, BCL2L11, BCL3, BCL9, BCL9L, BCR,
BEND4, BEND5, BICRAL, BIN1, BIRC2, BMAL2, BMP2, BMPR2, BORCS5, BORCS6, BRD10, BST2, BTBD10, BTBD3, BTG1, BTG2, BTLA, BTN2A2, BTN3A2, C12orf57, C14orf132, C1orf115, C1orf54, C1QBP, C4A,
C5AR1, C6orf120, CACNA1E, CACNB2, CADPS2, CALCOCO2, CALHM2, CALM2, CALN1, CAMTA2, CAPN2, CAPRIN2, CARD6, CARM1, CARMIL1, CARNMT1, CASK, CASP1, CASP4, CAVIN2, CBLN2, CBX6, CCDC169-SOHLH2, CCDC186, CCDC91,
CCL3, CCL4, CCNC, CCND1, CCNDBP1, CCR7, CCSAP, CCSER2, CD164, CD200, CD200R1, CD274, CD28, CD37, CD38, CD40, CD44, CD48, CD6, CD70, CD74, CD79A, CD82, CD84, CD86,
CD9, CD93, CD99L2, CDC37L1, CDC42BPA, CDC42SE1, CDC42SE2, CDH11, CDH12, CDH8, CDK17, CDPF1, CDS2, CDV3, CDYL2, CEMIP2, CEP85L, CERS4, CERS6, CFAP47, CFLAR, CGNL1, CHD3, CHDH, CHFR,
CHI3L1, CHIC1, CHMP2A, CHORDC1, CHRM3, CHST12, CHST15, CHST3, CIC, CILK1, CLASP1, CLCF1, CLDN14, CLEC16A, CLEC17A, CLEC2D, CLIC2, CLIC6, CLNK, CLSTN1, CLUH, CMBL, CMTR2, CNDP2, CNKSR3,
CNOT12, CNTLN, CNTNAP1, CNTNAP2, COG5, COG7, COL19A1, COL8A1, COMMD10, COMMD6, COQ10B, CORO1A, CORO1B, COX7C, CPA2, CPA4, CPEB2, CPEB4, CPNE8, CPXM1, CREB3L1, CREBL2, CREBRF, CRISP3, CRTAP,
CRYBG1, CRYZ, CSDE1, CSF1, CSK, CSMD1, CSNK1A1, CSRNP1, CSRNP3, CST3, CSTB, CT45A10, CT45A5, CTAG2, CTC1, CTNNA1, CTNND2, CTSH, CTSO, CTSS, CXCL12, CXCR3, CYBB, CYFIP2, CYP27A1,
CYP2S1, CYP4F3, CYP4V2, CYS1, CYSLTR2, CYTIP, CYTL1, DAAM1, DAPK1, DAZAP2, DCAF4L2, DCBLD1, DDX23, DDX3X, DDX47, DDX5, DDX6, DECR1, DENND11, DENND4C, DEPP1, DERL2, DGKB, DGKI, DHRS7,
DHX36, DIDO1, DIP2B, DLC1, DLG1, DLGAP1, DMD, DMRT2, DMRTA1, DNAH17, DNAH9, DNAJB6, DNAJC10, DNAJC13, DNAJC24, DOCK10, DOCK11, DOCK2, DOCK5, DOCK8, DOCK9, DOP1A, DPEP2, DPH5, DRAM2,
DRG2, DSC3, DSE, DSG3, DTX4, DUSP10, DUSP16, DUSP2, DUSP22, DUSP4, DYNC1LI1, DYNLT3, DZIP1, EBI3, ECHDC1, ECHDC2, EDRF1, EEF1G, EEF2, EEF2KMT, EFHD2, EFNB1, EFNB2, EFR3A, EGR3,
EHBP1, EHD1, EHD4, EHHADH, EIF1, EIF2A, EIF2AK3, EIF3A, EIF3C, EIF3D, EIF3F, EIF3L, EIF4A1, EIF4A2, EIF4B, EIF4G2, ELAC2, ELAVL4, ELK4, ELP2, EMC10, EMILIN2, EML3, EMX1, ENTPD1,
ENTPD2, EPHA2, EPHA3, EPHB1, EPS15, EPS8, ERGIC3, ERICH5, ESAM, ETV1, ETV3L, ETV6, EVI2B, EXOC2, EYA4, EZR, F13A1, FAABTP, FAM120B, FAM135A, FAM13B, FAM169A, FAM174B, FAM78B, FARP1,
FASN, FAT1, FAT4, FATE1, FAU, FBN1, FBN2, FBXL17, FBXL4, FBXO22, FBXO3, FBXO31, FBXW7, FCER2, FCHSD2, FDX1, FERMT3, FGD6, FGFBP1, FGGY, FHAD1, FHIP1A, FHL2, FIG4, FKBP8,
FLCN, FLII, FLNA, FMNL1, FMNL3, FMO3, FNBP1, FNDC3A, FNIP2, FOXA2, FOXE1, FOXO3, FREM1, FRK, FRMD4A, FRMPD2, FSCN1, FSTL3, FSTL5, FTL, FTO, FUBP1, FUNDC1, FUT7, FXYD2,
GABARAP, GABRA3, GABRA4, GABRA5, GABRG3, GABRQ, GADD45A, GAGE12J, GALM, GALNT10, GALNT15, GAREM1, GATAD2B, GATD3, GBA3, GBP1, GBP5, GFPT1, GHR, GIMAP2, GIMAP4, GINM1, GIPC1, GLB1, GLCCI1,
GLIS3, GLS2, GMIP, GNA15, GNAQ, GNAS, GNG12, GNS, GOPC, GPAT2, GPAT3, GPC4, GPHN, GPR137B, GPR15, GPR39, GPSM3, GPX4, GRAMD1A, GRAP, GRIA3, GRID1, GRIN2A, GRK3, GSDMD,
GSK3B, GSPT2, GSTM1, GTF2E2, GTF3C6, GTSF1, GUCY1B1, GYPE, H1-2, H1-3, H1-4, H2AC20, H2AC4, H2AC6, H2BC3, H2BC4, H3C7, H4C15, HAAO, HACD4, HARS1, HBE1, HBG2, HCK, HDAC2,
HDAC9, HDDC2, HDGFL1, HEBP2, HECTD1, HECW2, HEG1, HELB, HERC2, HERC4, HFE, HINT3, HIPK3, HLA-A, HLA-B, HLA-C, HLA-DMB, HLA-DOA, HLA-DPA1, HLA-DQA1, HLA-DQB2, HLA-DRA, HLA-DRB3, HLA-E, HLA-F,
HLF, HMCES, HNF1B, HNF4G, HNRNPA1, HNRNPH2, HNRNPLL, HNRNPU, HOOK1, HS3ST1, HS3ST3B1, HS6ST3, HSD17B14, HSPA12A, HTR1F, HTRA3, IARS2, ICAM1, ICAM3, ICE1, ICOS, IDH1, IDS, IER5, IFI27,
IFI30, IFI35, IFI6, IFIH1, IFNAR2, IFNG, IGF2R, IKZF2, IKZF3, IL12RB2, IL13RA2, IL1B, IL1R1, IL21R, IL2RA, IL2RB, IL32, IL4I1, ILDR1, INKA2, INO80, INPP4B, INPP5D, INPP5K, INTS6,
IPCEF1, IQSEC1, IRAK4, IRF1, IRF4, IRF6, IRF9, IRGQ, IRS2, ISCU, ISX, ITGA1, ITGA3, ITGA5, ITGAL, ITGB5, ITGB7, ITGB8, ITM2B, ITPR1, ITPR2, JADE2, JAG1, JAK2, JAKMIP2,
JUND, JUP, KALRN, KAZN, KCNC4, KCND2, KCNJ2, KCNJ3, KCNK1, KCNK13, KCNK5, KCNMA1, KCNMB1, KCNN3, KCTD1, KDM3B, KDM4C, KDM6B, KEL, KHDRBS3, KIAA1217, KIAA1671, KIF1C, KIF3A, KIF5C,
KLF12, KLF13, KLF9, KLHL9, KLK1, KPNA3, KPNA5, KRT17, KRT3, KRT5, KRT7, KYNU, L1TD1, LAD1, LAG3, LAMA1, LAMP1, LAMP3, LAPTM5, LATS1, LCE1C, LEF1, LGALS3BP, LGALS9, LIMA1,
LIN7A, LINGO2, LITAF, LMNA, LOC102724428, LOC102724971, LONP2, LPA, LPCAT1, LPL, LRCH1, LRCH3, LRFN5, LRIG3, LRP10, LRP2, LRRFIP1, LRRK1, LRRK2, LSP1, LTV1, LY6D, LY6E, LY75-CD302, LYRM4,
LYSMD2, LZTR1, LZTS1, MACC1, MACROD2, MAGEA1, MAGEA3, MAGEA6, MAGEC1, MAGEC2, MAGED1, MAGED2, MALRD1, MAML2, MAN2B1, MAN2C1, MANEA, MAP2K3, MAP2K4, MAP3K2, MAP3K20, MAP3K5, MAP4K2, MAP9, MAPK10,
MAPK4, MAPKBP1, MARCKS, MARCOL, MARK1, MARVELD1, MAST3, MAST4, MAT2B, MB21D2, MBOAT1, MBTPS1, MCC, MCL1, MCOLN2, MCTP2, MDGA1, MDM2, MDM4, MECP2, MED12, MED17, MED23, MED28, MEF2D,
METAP2, METTL16, METTL8, MFN1, MFSD1, MGLL, MGST3, MICAL1, MIER2, MINDY3, MINK1, MKNK2, MLC1, MLLT3, MMP7, MNDA, MOB1B, MOB3A, MOB3B, MOGAT3, MON2, MORF4L1, MOXD1, MPP3, MPRIP,
MREG, MRPL1, MRPL13, MRPL19, MSANTD4, MSN, MSR1, MT2A, MTA2, MTARC2, MTMR14, MTMR4, MTO1, MTUS1, MUC13, MUC16, MVP, MX1, MX2, MXD4, MYBBP1A, MYCBP2, MYEF2, MYG1, MYH10,
MYH9, MYL12A, MYO10, MYO16, MYO1E, MYO5A, MYO6, MYOF, NAALADL2, NACA, NAP1L3, NAPSA, NBAS, NBEA, NBR1, NCALD, NCAM2, NCAN, NCAPG, NCBP3, NCKAP1L, NCKAP5, NCOA1, NCOA2, NCOA7,
NCOR1, NCR2, NDFIP1, NDRG1, NDRG3, NDUFAF3, NDUFS2, NDUFS4, NECTIN4, NEDD1, NEDD4L, NEDD9, NEK6, NEURL1B, NEURL3, NFIB, NFKB1, NFKBIA, NFKBIE, NFYA, NIN, NIT2, NKAIN2, NLRC5, NLRP5,
NME2, NMNAT2, NOL4L, NOP53, NOTCH1, NPDC1, NPM1, NPNT, NPR1, NR1H2, NR2F2, NRBP1, NRP1, NRXN3, NSA2, NSD1, NT5DC1, NTPCR, NUDT3, NUMB, NUP88, OAS3, OGDHL, OLA1, OLAH,
OR1N1, OR2I1, OR2V1, OR51B4, OSTF1, OSTM1, OTUD4, OXER1, PABPC4, PABPC4L, PACS1, PACSIN1, PAFAH1B1, PAFAH2, PAG1, PAGE5, PALM, PAN3, PANX1, PAPSS1, PARD3, PARD6G, PARP14, PARP9, PARVB,
PATJ, PAX5, PAX9, PBX3, PBXIP1, PCBP1, PCBP2, PCCB, PCDH10, PCDH18, PCDH9, PCDHB16, PCDHGB6, PCDHGC3, PCGF2, PCMT1, PCMTD1, PCTP, PDCD10, PDCD1LG2, PDE4B, PDE4D, PDGFC, PDGFRB, PDLIM5,
PEPD, PERP, PEX5L, PFDN5, PFKM, PFN1, PHF11, PHF21A, PHF23, PHKB, PHLDA3, PHLPP2, PHYHIP, PIAS1, PIGF, PIK3C2B, PIK3CB, PIK3R3, PIKFYVE, PIM2, PIP4K2C, PIP4P2, PIP5K1B, PITPNA, PITRM1,
PITX2, PKM, PKN1, PLA1A, PLA2G4A, PLAAT3, PLBD2, PLCG2, PLEK, PLEKHG1, PLEKHG2, PLEKHO2, PLIN2, PLK2, PLK3, PLOD2, PLS3, PLSCR3, PLXNA4, PLXNB1, PLXNB2, PMPCB, PNKD, PNRC1, POF1B,
POLR2A, POU2AF1, POU2F3, POU3F1, PPARGC1B, PPEF1, PPFIBP1, PPHLN1, PPIL4, PPM1A, PPM1B, PPM1H, PPM1K, PPM1M, PPP1CA, PPP1R12A, PPP1R16B, PPP1R18, PPP1R21, PPP1R9B, PPP2R1A, PPP2R1B, PPP2R2C, PPP3CB, PPP4R3A,
PRDM1, PREX1, PRG2, PRICKLE2, PRKAA1, PRKAG1, PRKCB, PRKCD, PRKCSH, PRKCZ, PRKD2, PRL, PRLR, PROX1, PRPF8, PRPSAP2, PRR13, PRRT3, PRRX1, PRSS16, PRSS50, PSD3, PSMB6, PSMB9, PTEN,
PTGR1, PTK2B, PTMS, PTPN14, PTPN6, PTPRD, PTPRE, PTPRG, PTPRK, PTPRM, PUS7L, PYGB, PYHIN1, PYROXD1, QKI, RAB13, RAB21, RAB4A, RAB5B, RAB8B, RABAC1, RABEP1, RABGAP1L, RAC2, RACK1,
RALGAPA1, RALGAPA2, RANBP6, RAP2C, RAPGEF1, RAPGEF5, RASAL3, RASGRP1, RASGRP3, RASSF3, RASSF6, RB1, RBL2, RBM19, RBM3, RBM38, RBMS3, RBMXL1, RCAN1, RCBTB2, RCSD1, RELB, REV3L, RFFL, RFLNB,
RFTN1, RFX3, RGS16, RGS20, RHOC, RHOG, RHOQ, RHOV, RHPN2, RIC1, RIGI, RILPL2, RIMBP2, RIN3, RIPK1, RIPK4, RNASE12, RNASEK, RND3, RNF133, RNF146, RNF152, RNF167, RNF19A, RNF19B,
RNPEP, ROBO1, ROBO2, RPAP2, RPIA, RPL10A, RPL13A, RPL14, RPL15, RPL18, RPL19, RPL22L1, RPL23, RPL23A, RPL26, RPL27A, RPL28, RPL3, RPL30, RPL31, RPL34, RPL35A, RPL36A-HNRNPH2, RPL39, RPL4,
RPL5, RPL6, RPL7, RPL7A, RPL9, RPLP1, RPLP2, RPRM, RPS10, RPS11, RPS12, RPS14, RPS15A, RPS18, RPS19, RPS20, RPS23, RPS25, RPS27A, RPS27L, RPS28, RPS29, RPS3, RPS6, RPS8,
RPS9, RPSA, RPUSD4, RRAGA, RRM2B, RSAD1, RSL24D1, RSPRY1, RSU1, RTL8C, RUNX3, S100A4, S100A6, SALL2, SAMD5, SAMD9, SASH1, SASH3, SAT2, SBF1, SCAF8, SCAMP2, SCARB2, SCD5, SCGB1D1,
SCIMP, SCN3A, SCO1, SCO2, SCRN1, SDHD, SEC14L2, SELENOH, SELENOP, SEMA5A, SEMA7A, SENP3, SENP6, SENP7, SEPTIN10, SEPTIN9, SERINC1, SERINC2, SERPINA1, SERPINA4, SERPINA6, SERPINB2, SESN1, SETDB2, SFPQ,
SFT2D1, SGCZ, SGMS1, SGMS2, SGPP2, SH2B3, SH3BGRL, SH3KBP1, SH3TC1, SHC3, SHPRH, SHROOM3, SHTN1, SIDT1, SIDT2, SIPA1L1, SIPA1L3, SKAP2, SLAMF1, SLC11A2, SLC12A7, SLC16A7, SLC25A26, SLC25A3, SLC25A6,
SLC35D2, SLC39A11, SLC43A2, SLC44A2, SLC6A4, SLC7A2, SLC7A6, SLCO2A1, SLCO5A1, SLFN11, SLFN12, SLFN12L, SLFN13, SLFN5, SLIT3, SLITRK6, SMAD1, SMAD3, SMARCA2, SMARCD1, SMCR8, SMIM22, SMIM30, SMOC2, SNAPC3,
SNN, SNRPN, SNTB1, SNX11, SNX14, SNX19, SNX27, SNX29, SNX7, SNX9, SOCS1, SOCS2, SOD2, SORBS1, SORL1, SOS1, SOX13, SOX18, SOX4, SOX5, SOX9, SPAG7, SPANXA2, SPART, SPATA18,
SPATS2, SPCS1, SPECC1, SPG11, SPINT1, SPOCK1, SPOPL, SPRR2F, SPRY4, SPRYD3, SPRYD7, SPTBN1, SQOR, SQSTM1, SRFBP1, SRGAP2, SRSF8, SS18, SSH1, SSTR2, SSX1, ST3GAL2, ST3GAL6, ST8SIA4, STAP2,
STAT1, STAT2, STAT3, STAT5A, STAT5B, STAT6, STK10, STK32B, STK4, STX11, STX4, STX7, STX8, STXBP5, SUB1, SUCLA2, SULF2, SUSD6, SVIL, SYNE1, SYNE3, SYNGR2, SYNPO, SYNRG, SYS1,
SYT12, SYT15B, SYTL2, TAC4, TACC1, TACR1, TAF1D, TAOK3, TAPBP, TAPBPL, TASL, TASOR, TBC1D15, TBC1D25, TBC1D30, TBC1D32, TBC1D4, TBC1D5, TBC1D8B, TBCB, TBK1, TBX15, TCEAL8, TCF25, TCF7,
TCL1A, TCP1, TDRD3, TEAD1, TECPR2, TENM2, TENM3, TENM4, TENT5A, TEP1, TERF2IP, TESPA1, TET2, TEX9, TFF2, TFPI, TGFB1, TGOLN2, THEMIS, THEMIS2, THSD7B, TIAM1, TIMP1, TIRAP, TJP2,
TKFC, TLK1, TLN1, TLN2, TM2D3, TM7SF3, TMBIM1, TMBIM4, TMC6, TMC8, TMEM106B, TMEM131L, TMEM140, TMEM165, TMEM167B, TMEM168, TMEM176A, TMEM176B, TMEM181, TMEM51, TMEM87B, TMSB4X, TMTC1, TMTC2, TNFAIP3,
TNFRSF10B, TNFRSF13B, TNFRSF14, TNFRSF17, TNFRSF19, TNFRSF1B, TNFRSF21, TNFRSF8, TNFSF9, TNIK, TNIP1, TNNC1, TNNI1, TNS1, TP53, TPO, TPRG1, TPRG1L, TPST2, TPT1, TRAF1, TRAF3, TRAF3IP2, TRAF3IP3, TRAF7,
TRAFD1, TRANK1, TRAPPC1, TRAPPC10, TRIB1, TRIM13, TRIM2, TRIM22, TRIM29, TRIM49B, TRIM6-TRIM34, TRIM61, TRIM8, TRMT112, TRPV2, TSPAN11, TSPAN12, TSPO, TSPYL1, TSPYL5, TTC33, TTC9, TULP4, TUT7, TVP23B,
TXNDC5, TYRP1, TYW3, UBA6, UBA7, UBB, UBC, UBD, UBE2B, UBE2QL1, UBE3A, UBE3C, UBR5, UBXN1, UEVLD, UFL1, UGT2B17, UNC13B, UNC13D, UQCRB, USP12, USP15, USP22, USP25, USP34,
USP45, UTP20, UTRN, UVRAG, VANGL2, VCAN, VCX, VEZT, VILL, VIM, VOPP1, VPS13A, VPS13B, VPS13C, VPS16, VPS28, VPS35L, VPS36, VPS51, VPS53, VRK2, VTA1, VTI1B, VWA8, VWDE,
WAPL, WASHC2A, WASHC3, WDFY2, WDFY3, WDFY4, WDR11, WDR59, WDR81, WDR91, WIPF1, WSB2, WTAP, WWC3, WWP1, WWP2, WWTR1, XAF1, XIAP, XIRP2, XPC, XRN1, XRRA1, YBX3, YES1,
YPEL5, YTHDC2, ZBED6, ZBTB20, ZBTB24, ZBTB32, ZBTB38, ZBTB4, ZBTB46, ZC3H12C, ZC3H12D, ZC3H14, ZCRB1, ZDHHC21, ZFAND1, ZFAND3, ZFAND5, ZFC3H1, ZFHX4, ZFP28, ZFP36L2, ZFYVE1, ZIM3, ZMAT3, ZMYM2,
ZNF160, ZNF175, ZNF227, ZNF234, ZNF254, ZNF260, ZNF267, ZNF275, ZNF277, ZNF28, ZNF286A, ZNF287, ZNF322, ZNF33A, ZNF33B, ZNF37A, ZNF43, ZNF432, ZNF44, ZNF462, ZNF470, ZNF480, ZNF506, ZNF516, ZNF518B,
ZNF544, ZNF548, ZNF558, ZNF561, ZNF583, ZNF600, ZNF611, ZNF613, ZNF615, ZNF616, ZNF621, ZNF638, ZNF641, ZNF649, ZNF652, ZNF654, ZNF681, ZNF697, ZNF699, ZNF711, ZNF737, ZNF761, ZNF766, ZNF772, ZNF776,
ZNF780B, ZNF804A, ZNF805, ZNF808, ZNF816, ZNF827, ZNF841, ZNF845, ZNFX1, ZSCAN23, ZYG11A, ZZEF1

Gene set: GSE135030 11 V 6 FLUDARABINE HUMAN
Study: GSE135030
